GSE166315 5 V 4 DOCETAXEL MOUSE
Mus musculus, Enrichr library RummaGEO DrugPerturbations 2025

Study: GSE166315
Set type: genes differentially expressed after treatment with a drug or compound
Resource: https://rummageo.com/

Up-regulated or higher (1267):
Slc26a2, Fam117a, Glg1, Pxylp1, Ypel3, Hs3st5, Parp10, Marcks, Kcnn4, Trim21, Xaf1, Mex3a, Nedd9, Pdxk, Ndfip1, Lad1, Col6a3, Ngfr, Txnip, Slc22a23, Lipg, Prxl2c, Gramd1b, Gmnn, Myh1,
Tet2, Tgfb1, Kctd2, Bambi, Aopep, Foxc2, Aig1, Arhgap18, Ccdc88c, Rigi, Pla2g7, Tmco4, Kcnh5, Inhbb, Snn, Nrip1, Pate3, Slc2a9, Ptk7, Notch3, Zmym3, Sox5, B4galnt4, Zfta, Pgpep1,
Slc16a10, Grpr, Lzts2, Il1rn, Vcam1, Itga6, Dtx3l, Tmem132a, Il1r1, Erap1, Ypel2, Marcksl1, Idua, Id4, Cercam, Sack1f, Ano6, Mfge8, Ptgs1, Tgm2, Angpt2, Fgd4, Adgrl1, Lmo4, Tln2,
Arrdc3, Slc30a4, Tuba1a, Nt5dc2, Bmp1, Npas3, Mylip, Oaz2, Asb7, Tmx3, Phex, Gcnt4, Ccn3, Tmem140, Kctd12, Zfand5, Map3k5, Bace1, TP53BP2, Nherf2, Leprot, Ikbip, Plekhn1, Nipsnap2, Arhgap26,
Cp, Bcl6b, Ccdc136, Sqstm1, Nab2, Adamts4, Mc3r, Nyap1, Thsd4, Siae, Bace2, Vmac, Pappa2, Lama5, Adcy6, Tcea3, Maml3, Tmem43, Ntn1, Cd276, Plekhg5, Cish, Zfp354c, Bckdha, Padi2,
Ace, Ctso, Itga1, Sorl1, Ptms, Six4, Dnajc28, Rab43, Col6a2, Sdha, Rgma, Cadm1, Ckb, Pik3r3, Plat, Pdk2, Dhx40, Nacc2, Stat1, Peli3, Heg1, Eda2r, Mtap, Lgr6, Tnfrsf1b,
Helz2, Rps6ka1, Natd1, Aspa, Cd44, Pou2af1, Mgat5, Smoc2, N4bp2l1, Smad3, Ulk2, Rab31, Ttc39b, Pacrg, IFI27L2, Ndrg4, Htr1b, Kdsr, Fgfr1, Copa, Pdzrn3, Ggcx, Txndc16, Cep72, Tia1,
Slc15a3, Serinc1, Dmtf1, Klhl9, Galnt18, Qpct, Ptger2, Eeig2, Atg9b, Masp1, Tecpr1, Sec14l2, Ggt7, Spp1, Abtb1, Gsap, Tm9sf2, Trim66, Rbfox2, Nck2, Ddr1, Tubb4b, Ip6k2, Rnf145, Grik2,
Spsb2, Cpe, Nmnat2, Myo5c, Siglec15, Itga8, Actr3b, Itfg1, Itgbl1, Hacl2, Rhov, Igf2r, Fndc10, Usp18, Haghl, Hao1, Atp13a4, Prss37, Mbtps1, Fam120c, Mgat3, Sgsm1, St6gal1, Mpp1, Tenm3,
Mesd, Bhlhe41, Mlec, Mmp14, Irf8, B4galt5, Acss2, Tmem200a, Omp, Slc12a6, Ppl, Spry2, Plppr2, Smpd1, Sesn3, Pard3b, P3h1, Efna4, Celf5, Oas3, Galnt10, S100b, Slc67a2, Fer1l6, Ing4,
Ccpg1, Wfdc8, Slc27a1, Serinc3, Dip2c, Ogdhl, Mamstr, Rb1, Plekhm3, Stat2, Notum, Hic1, Hk1, Fchsd1, Alcam, Piwil4, Rnf130, Krt15, Cemip, Plcb1, Sall2, Ank, Hspa2, Cd109, Frat1,
Aldh1a3, Mafa, Rgs2, Hhat, Eif2ak2, Sh3bgrl, Ppp1r9b, Kdm4a, Dlg3, Ksr1, Cpq, Ifih1, Lamc1, Trim7, Gdpd2, Add2, Lhfpl2, Erbb3, Tmem106b, Slc2a8, Styxl2, Mindy4, Col11a2, Jup, Sash1,
Mfsd6, Fzd3, Prss12, Rnase4, Mmp11, Gnb5, Egln3, Dock1, Herc3, Nfe2l1, Kalrn, St8sia1, Slc12a9, Fbxw4, Pitpnc1, Ltbp4, Parp14, Slc9a2, Sox4, Aqp3, Bmf, Mmp28, Arhgef25, Rab3d, Sun1,
Tox3, Gtpbp2, Aldh3a1, Dpy19l1, Tor3a, Col4a5, Abcd1, Cyb561, Slc43a2, Cd80, Parp12, Btg2, Pak1ip1, Slc67a1, Rtkn, Kcnh2, Gm2a, Os9, Kif26b, Asap3, Ctxn1, Zfand2a, Foxred2, Slc40a1, Tiam2,
Hhip, Padi4, Tes, Septin9, Egr2, Slc25a36, Vwa8, Rnf157, Angptl2, Echs1, Plce1, Whrn, Pdzd7, Acy3, Casp3, Hsd17b11, Eml2, Rgs14, C1qtnf12, Tmem65, Idh1, Nxpe3, Wdr45, Acap2, Ctps2,
Lysmd4, Fbxo31, Rnf144b, Mboat2, Lsp1, Antxr1, Cep97, Isg15, Vps37d, Mx1, Mgst1, Csad, Nipal3, Tmc6, Fut7, Rab27b, Mllt3, Tor4a, Ophn1, Rab5b, Psen2, Etv1, Nefl, Itprid1, Maf,
Nr1d2, Lvrn, Parp9, Mgp, Pbxip1, Uba7, Tmem156, Plpp3, Khdrbs2, Irx2, Cnp, Wdr19, Adarb1, Spty2d1, Cx3cl1, Apobec1, Ypel5, P2rx7, Mppe1, Cul7, Sgcb, Rnf103, Nt5e, Agrn, Zbtb7c,
Scarb2, Dcaf8, Creb3l2, Trp53inp2, Mob3b, Fbxo10, Smad6, Gata3, Tgm3, Amotl1, Dnm1, Ddit4, Btc, Dpy19l3, Btd, Cnppd1, Slc35e3, Tcf7l2, Sspn, Hyal1, Plxnb1, Zscan2, Slc29a1, Hsd3b7, Myo1e,
Azin2, Pdgfra, Zfp128, Gtf2ird2, Slc22a15, Mettl27, Ap3s1, Nucb1, Cspg4, Dnai2, Itgb2, Stom, Sh3kbp1, Cpd, Ptpn13, Map1lc3b, Aldh1l1, Prnp, Tanc2, Pcyox1, Sdcbp, Bphl, Thbs2, Plet1, Rassf8,
Klc3, Cmtm3, Zan, Ttyh3, Naglu, Pld3, Mef2c, Zc4h2, Fkbp14, Pfkp, Arhgef3, Pink1, Scg2, Dnm3, Nptxr, Clip2, Per3, Dnmt3a, Susd6, Tsc22d1, Hexim1, Tmem63b, Narf, Atraid, Flrt3,
Cdc14a, Sema3b, Ctns, Hexb, Adgra1, Dyrk3, Tmem53, Dab2ip, B4galt1, Hbp1, Ptpdc1, Sntb1, Psmb9, Atl1, Hapln4, Unc5b, Plxna3, Acox3, Naga, Mxd4, Yipf4, Cilk1, Tanc1, Cask, Gnaz,
Prdm16, Tusc3, Zfp503, Fut8, Septin1, Dstyk, Elmo1, Gfra1, Abca1, Abhd4, Thbs3, Gpnmb, Abca2, Mycbp2, Ier5, Khnyn, Ephb6, Gpr146, Kif13b, Inka2, Pou3f2, Ano1, Col16a1, Dock10, Dusp2,
L3mbtl3, Ints4, Col5a1, Pdzd4, Pnrc1, Pnpla8, Exoc3l2, Arrdc2, Dpyd, Serpine2, Arap2, Epb41l4b, KIAA0040, Trpm4, Grem1, Ece1, Sulf2, Kansl1l, C1qtnf1, Cacnb3, Exoc4, Prr33, Cdk19, Tbc1d8b, Sun2,
Flt1, Slc8b1, Arhgap28, Nrep, Tle2, Adgrl2, Hes6, Syt1, Trim56, Scamp1, Ttyh2, Pros1, Crot, Olfm1, Zfp629, Pyroxd2, Tspan14, Dio2, Slc9d1, Arnt2, Nrn1, Rsf1, Phospho1, Inava, Npr3,
Man1a, Tef, Dmrta1, St8sia4, Wdr6, Mxd1, Dnah2, Prxl2a, Dusp6, Dhx57, Slc20a1, Tle6, Vtcn1, Marchf10, Sbk3, Igfbp4, Sbk1, Ap3m2, Xkr5, Thra, Ap1s2, Pi4k2b, Mitf, Espn, Sdc3,
Hr, Esyt3, Cmpk2, Cblb, B3glct, Hspb8, Dgkd, Klhl7, Dennd3, Syde2, Fzd7, Gabarapl1, Cxcr6, Gaa, Psmb8, Sema5a, Shc2, Slc44a1, Scube3, Ift172, Calcrl, Plod1, Hmcn2, Hivep2, Prkg2,
Inpp5e, Inpp5f, Chst15, Tm7sf3, Megf6, Atoh8, Vsig10, Clstn1, Dusp4, Slc1a4, Abhd2, Kif7, Ccdc149, Ypel1, Xdh, Tgif2, Lrpap1, Dgka, Adss1, Fn1, Tnnt2, Rnf169, Neo1, Vasn, Epn2,
Dapk1, Glt8d1, Fam234a, Galnt11, Pcdh1, Cd200, Dop1b, Mfsd12, Ephx1, Itm2b, Letm2, Ssc5d, Dmpk, Slc6a6, Tcn2, Lrrk2, Padi1, Ass1, Mtus1, Kif3c, Acsl4, Frk, Zfp523, Tcaf1, Shc1,
Agtrap, Ctsh, Il33, Mycn, Lamp2, Eeig1, Tmem19, Dennd6a, Scn1b, Egr3, Sntb2, Ephb4, Itm2c, Gnpda2, Atp2b1, Tspan2, Ccn5, Map1lc3a, Ttc39a, Tapbp, Kazald1, Scara5, Rilpl1, Aldoc, Mmp19,
Mrc2, Kdm7a, Eml1, Htra3, Ralgds, Itgb8, Apbb1, Prrx1, Dbn1, Ptprs, Cadm4, Serinc2, Aox1, Aff2, Nr4a2, Hdac6, Notch1, Mib2, Arhgap42, Tmem260, Klhl5, Apobr, Pid1, Trib2, Sestd1,
Klhl13, Abcd2, Dbp, Mov10, Tyk2, Secisbp2l, Acad10, Sema7a, F8, Tmem9, Itga2b, P3h4, Nfe2l2, Lztr1, Prkd3, Ctdsp2, Lgals3bp, Wwtr1, Edem1, Krt13, P3h3, Ccni, Ctsl, Dmtn, Chd6,
Rgmb, Hhipl1, Unc80, Sdc4, Agbl5, Calu, Trafd1, B3gnt8, Dlg4, Podxl, Lpin1, Cpped1, Akt3, Tnr, Rhoq, Dennd4c, Gga2, Coro2a, Neurl1b, Fam20c, Fam168a, Plcg2, Paqr7, Samd14, Adh7,
Sema4c, Hp1bp3, Chrnb2, Manba, Iglon5, Ift122, Smox, Ate1, Foxl1, Gprin3, Fam110c, ZNF358, Psd3, Fetub, Plag1, Chpt1, Rab11fip4, Synj2, P2rx6, Map1a, Camk2n1, Chd3, Prickle2, Serinc5, Acvr1b,
Chpf2, B4galnt1, Rasa1, Bcas3, Gdpd5, Col18a1, Evpl, Nxph3, Adgrg1, Trp53inp1, Kctd15, Dhx58, Grn, Zfp219, Irf2bp2, Tgm5, Efhd1, Ift46, Ppp6r2, Golph3l, Ttc5, Nptx1, Col6a1, Chdh, Abhd3,
Sipa1l2, ZNF646, Calcoco1, Ikbke, Kcnj12, Sardh, Tctn1, Dysf, St3gal1, St3gal5, Pik3ip1, Rasa2, Kat6b, Kdm5b, Aldh3b1, Ccdc157, Adamts7, Eif4e3, Mex3b, Mxra8, Tslp, Igf2bp1, Foxn3, Foxo4, Chst2,
Frmd4a, Dync2li1, Entrep1, Rin2, Gnpda1, Mospd1, Uaca, Itgb5, Cd81, Parp11, Sh2d5, Cpz, Rdm1, Fn3krp, Megf8, Mturn, Fuca2, Xpc, Crebrf, Map2k6, Lrrc75b, Ccser2, Atp1a1, Casd1, Mindy2,
Tnfrsf9, Man1c1, Marchf4, Tlr4, Pcdh7, Gpa33, Synpo, Slit2, Mtch1, Psap, Maged1, Chst3, Il17rd, Fuca1, Adra1b, Fgfrl1, Arhgap27, Tafa1, Plekha5, Meis1, Dnaaf9, Mkrn1, Paqr4, Cplx2, Sik1, Adamts14,
Herc6, Trps1, Dipk1b, Acadsb, Ssbp2, Emp2, Eif2ak3, Wfdc3, Usp35, Pcmtd2, Btbd2, Etv5, Glis3, Plekha1, Rnf122, Atp13a2, Pacc1, Kctd1, Vsir, Rai2, Ctnnb1, Cd33, Plscr4, Appl2, Atosa,
Vegfa, Cdh13, Ctsb, Klc4, Lpar2, Tmtc4, Usp22, Serpini1, Bgn, St6galnac4, Myo1b, Fmnl3, Fam171a2, Tmx4, Sema6a, Wdr13, Vdr, Bmp2, Pik3r1, Pou6f1, Nsmf, Ttc3, Zcchc24, Pcdh9, Maged2,
Rsad2, Rab7b, Hapln3, Hdac9, Matn2, Mras, Snrk, Gorab, Nceh1, Insyn1, Glp1r, Paqr8, Pik3r2, Rbp1, Dcaf6, Ccng2, Rp2, Gpc1, Vav3, Rtp4, Dgki, Man2a2, Sp100, Syngr1, Nek8,
Fam13a, Ermp1, Irgq, Aqp1, Aebp1, Plch2, Aamdc, Tafa5, Kdm5a, Nbr1, Zcchc4, Cd38, Rbms3, Net1, Hip1, Crebl2, Chst1, Slc17a5, Cdh19, Lhx6, Col4a6, Kmt5b, Mef2a, Cdkn1b, Ube2ql1,
Brip1, S1pr2, Piezo2, Lipa, Hexim2, Zfp316, Atp6ap2, Tfeb, Ttbk2, Lurap1l, Tmem117, Galnt15, Cep164, Fkbp7, Slc16a11, Klhl28, Mims2, Gcnt1, Klf9, Pdgfrb, Steap3, Jak3, Irx1, Cd248, Tead2,
Tgfbr1, Nr2f1, Rell1, Lysmd3, Hid1, Copg2, Msi2, Tap2, Usp11, Cxxc4, Glb1l, Cd300lb, Niban1, Pls3, Prkcb, Twsg1, Stab1, Gpr149, Sh3pxd2b, Gas7, Rap1gap, Slco4a1, Nlrp10, Rbl2, Dennd2a,
Tmem59, Edil3, St3gal3, Erbin, Gprc5b, Pbx1, Cnksr3, Pcmtd1, Greb1, Ptchd1, Decr2, Cpne3, Cd1d1, Zfp532, Pcyt1b, Cd99l2, Smim14, Irf9, Tap1, Inpp5k, Hap1, Smarcal1, Ccdc28a, Irf7, Ifnar1,
Ak1, Aplp2, Scml4, Ccdc68, Cyp2u1, Vgll4, Slc4a11, Ctsd, Ano3, Ptprm, Cpt1a, Zdhhc15, Fcgrt, Emilin1, Csgalnact1, Plxnd1, Sema6c, Snx29, Tctn2, Homez, Pde1b, Stmn1, Ube2h, Ppargc1a, Tlr3,
Cotl1, Fndc3a, Mpzl1, Acp2, Camk1, Pnpla7, Zfp553, Timp3, Enox1, Gramd1a, Cerk, Lix1l, Megf10, Dzip1, Tcim, Rgl1, Sema3f, Trim62, Ccdc85c, Arhgap44, Zfp260, Apold1, Pdcd4, Ift56, Fnbp1l,
Inpp5d, Stard9, Tmub2, Arid5a, Il17rb, Rab36, Stard5, Heca, Cxxc5, Zfyve1, Tspan17, Ift80, Tgfb3, Fbxl20, Tbc1d17, Pde5a, Faah, Clu, Fzd1, Rfx5, Rhoj, Rnf182, Fbxl19, Spred1, Nwd1,
Rnf135, Adgrl3, Rnf152, Septin6, Ppp1r26, Meis3, Itgb4, Twist2, Iqgap1, Pecam1, Pgap1, Camk2b, Fbxo32, Arhgap6, Sort1, Gng11, Jag1, Gab1, Cyp4v3, Rcbtb2, Nckap1l, Tiam1, Agt, Slc5a3, Plxdc1,
Tgfbi, Mapk8ip1, Abhd5, Epb41l1, Nbl1, Ezh1, Myo5b, Fam114a1, Egr1, Uggt1, Pde3b, Kbtbd7, Plcd3, Tmem178b, Plin3, Igsf8, Nudt4, Chrm3, Hs6st1, Apaf1, Capn5, Fgf2, Ltbp3, Id2, Klhl24, Slc25a29,
Sec23a, Tnfrsf11b, Tspyl1, Zswim8, F13a1, Itpr3, Lgals7, Kitl, Pgm2l1, Gadd45a, Rnf128, Ubl3, Sft2d2, Loxl3, Tcp11l2, Samd9l, Dusp1, Rmnd5a, Mctp2, Sox2, Dyrk1b, Cd9, Insr, Cdc42bpg, Cxcr4,
Aifm2, Zkscan7, Gla, Sumf2, Manea, Ngef, Serpinf1, Ap4m1, Bcl2l11, Slc14a1, Tmem179, Reps2, Anks1b, Ssr1, Dlgap2

Down-regulated or lower (1293):
Aars1, Abcb1b, Abcc1, Abce1, Abcf1, Abcf2, Ackr3, Acly, Acot7, Acot9, Acp1, Acp3, Acsl5, Actb, Actg1, Actn1, Actr3, Adam12, Adam19, Adamts1, Adamts6, Adamts8, Adk, Adra1d, Adsl,
Afdn, Afg2a, Agpat1, Agps, Ahctf1, Ahcy, Ahcyl1, Ahnak, Ahsa1, Aif1l, Aimp2, Ajuba, Ak2, Ak4, Ak5, Akap12, Akr1b1, Akt1, Aldh18a1, Aldh1l2, Aldoa, Alg10, Alg13, Amigo2, Ammecr1,
Amotl2, Ampd3, Angptl4, Ankrd1, Ankrd13a, Anxa3, Ap2a2, Ap2m1, Apln, App, Aqp5, Aqr, Arfgef1, Arhgap19, Arhgap10, Arhgap31, Arhgdia, Arhgef5, Ark2c, Arl14ep, Asf1b, Asns, Asrgl1, Atad2, Atf4,
Atg2b, Atg4d, Atic, Atp10a, Aunip, Avpi1, Axl, Azin1, Bard1, Basp1, Baz1a, Bcar1, Bcat1, Bcl2l13, Bend3, Bin1, Birc5, Blnk, Bmp2k, Bmper, Bms1, Bop1, Bpnt1, Btaf1, Btg3,
Bysl, Bzw2, C1qbp, C3ar1, Cactin, Cacybp, Cad, Camsap1, Capn2, Caprin1, Card10, Carnmt1, Cars1, Cav1, Cav2, Cavin2, Cbx5, Ccbe1, Ccdc86, Ccdc9b, Ccm2, Ccn1, Ccn2, Ccn4, Ccna2,
Ccnd3, Ccne1, Ccne2, Ccnyl1, Cct2, Cct3, Cct4, Cct5, Cct6a, Cct7, Cct8, Cd2ap, Cdc25a, Cdc34, Cdc42bpa, Cdc42bpb, Cdc42ep3, Cdc6, Cdc7, Cdca4, Cdca7, Cdh2, Cdk2, Cdk6, Cdk8,
Cdsn, Cdt1, Cdv3, Cebpz, Celf2, Cep170, Cep170b, Cep192, Cep55, Cep76, Cep83, Cers6, Cfap157, Cfl1, Cflar, Cgn, Cgnl1, Chac1, Chaf1a, Chaf1b, Champ1, Chchd4, Chd1, Chek1, Cherp,
Chka, Chrnb1, Chst7, Chtf18, Cinp, Cipc, Cited2, Clcn5, Cldn1, Cldn12, Clip2, Clock, Clpp, Clspn, Cltb, Cluh, Cnbp, Cnn2, Cnot1, Cnot9, Cnst, Col7a1, Col8a1, Coq10b, Coq4,
Cpeb2, Cpox, Cpsf2, Crct1, Crim1, Crybg1, Crybg3, Cs, Cse1l, Csf1, Csk, Csnk2a2, Csrnp1, Cstf2, Ctdp1, Ctdspl, Cth, Ctps1, Ctu2, Ctxnd1, Cubn, Cuta, Cxadr, Cxcl12, Cyb5b,
Cyld, Cyrib, Cystm1, Daam1, Dbf4, Dbr1, Dcbld2, Dclre1b, Dctd, Dcun1d5, Ddah1, Ddb1, Ddx1, Ddx18, Ddx20, Ddx21, Ddx23, Ddx27, Ddx31, Ddx39a, Ddx3x, Ddx54, Ddx56, Dennd4a, Desi1,
Dhcr24, Dhodh, Dhps, Dhrs13, Dhrs9, Dhx15, Dhx33, Dhx37, Dicer1, Dis3, Dkc1, Dlk2, Dlst, Dmxl2, Dna2, Dnaaf5, Dnajb1, Dnajc11, Dnajc13, Dnajc2, Dnajc21, Dnmt1, Dock5, Dohh, Dph2,
Dph5, Dpp9, Dpysl3, Drg2, Dtl, Dtnb, Dusp14, Dusp3, Dusp5, Dusp7, Dusp8, Dusp9, E2f1, E2f4, E2f7, E2f8, Eaf1, Ebna1bp2, Ecsit, Ect2, Eda, Eef1d, Eef1g, Efemp2, Efnb2,
Eftud2, Egln1, Ehbp1l1, Ehd1, Ehd4, Eif1ad, Eif2b1, Eif2b3, Eif2b5, Eif2s1, Eif2s2, EIF2S3, Eif3b, Eif3d, Eif3g, Eif3i, Eif4a1, Eif4a3, Eif4e, Eif4enif1, Eif4g1, Eif4h, Eif5, Eif5a, Eif6,
Elac2, Elavl1, Elf4, Elovl4, Emc6, Eno3, Enoph1, Entpd6, Entr1, Epb41, Epb41l2, Epb41l3, Epb41l4a, Epg5, Epha2, Epha4, Eprs1, Erc2, Erfe, Erh, Erlin1, Esf1, Espl1, Etf1, Exo1,
Exosc1, Exosc10, Exosc2, Exosc8, Eya1, Ezr, F2rl1, Faap24, Fabp5, Fads2, Fads3, Faf1, Fam111a, Fam120a, Fam149a, Fam237b, Fam91a1, Fanca, Fancb, Farp1, Farsa, Fbl, Fbln2, Fbxl14, Fbxl2,
Fbxo5, Fdps, Fen1, Fez2, Fhdc1, Fhl1, Fhl3, Fignl1, Filip1l, Fkbp11, Fkbp4, Flna, Flnb, Flnc, Flrt2, Fmn1, Fosl1, Fosl2, Foxa2, Foxf2, Foxm1, Fpgs, Frmd6, Fsaf1, Fscn1,
Ftsj3, Fyb2, G3bp1, Gadd45b, Gadd45gip1, Galk1, Gapdh, Gars1, Gart, Gas2l1, Gask1b, Gatad2a, Gatm, Gcat, Gclm, Gcsh, Rgs16, Gdnf, Gemin5, Gemin6, Gen1, Get4, Gfm1, Ggta1, Ghrl,
Gins1, Gja1, Gjb3, Glrx5, Gls, Glud1, Gmps, Gnl3, Gnptab, Got1, Gpatch4, Gpd2, Gpr39, Gprc5a, Gps1, Greb1l, Grhl3, Grk2, Grk5, Grk6, Grsf1, Grwd1, Gspt1, Gtf2h1, Gtpbp4,
Gxylt2, H1f1, H1f4, H1f5, H2ac19, H2ac20, H2ax, H3c1, H3c13, Hars1, Has1, Has2, Haspin, Hat1, Haus6, Havcr2, Hbegf, Hbs1l, Hcfc1, Hdgf, Hdlbp, Heatr1, Heatr3, Hells, Helq,
Higd1a, Hilpda, Hip1r, Hk2, Hmbs, Hmgxb3, Hmox1, Hnrnpab, Hnrnpu, Hprt1, Hrob, Hsp90aa1, Hsp90ab1, Hspa4, Hspa4l, Hspa5, Hspa8, Hspa9, Hspd1, Hsph1, Htra1, Htra2, Hus1, Iars1, Ide,
Ier3, Ifrd1, Ifrd2, Igf2bp1, Igf2bp2, Ikzf2, Il24, Imp4, Impa1, Impdh1, Impdh2, Ing5, Inpp4b, Rif1, Ints15, Ints5, Ipo4, Ipo5, Irs2, Isg20, Isg20l2, Isy1, Itga3, Itga7, Itgb1,
Itgb3, Itgb7, Itpripl2, Itsn2, Ivns1abp, Jade1, Jcad, Jdp2, Jmjd6, Jpt2, Kars1, Kat14, Kat2a, Kbtbd8, Kcnq5, Kctd6, Kctd9, Kdm8, Khdrbs3, Klc1, Klf16, Klf2, Klf4, Klf5, Klf7,
Klhdc4, Klhdc8a, Klk10, Kmt5a, Kpna1, Kpna3, Kpna4, Kpnb1, Kri1, Krr1, Krt80, Kti12, L3mbtl2, Lamc2, Larp1, Larp1b, Lasp1, Lats2, Lbhd1, Lcor, Ldha, Ldlr, Lhfpl1, Lonp1, Loxl4,
Lpcat2, Lpin3, Lratd2, Lrpprc, Lrrc59, Lrrc8d, Lrrfip1, Lrrk1, Lrrtm2, Lsg1, Lsm11, Lsm12, Lss, Ltbp1, Ltv1, Ly75, Lyar, Lyset, Macir, Maff, Magi3, Mak16, Map1b, Map1s, Map2k2,
Map3k14, Map4, Map6, Mapk6, Mapkapk2, Mapkapk5, Mars1, Mars2, Mast2, Mbnl1, Mbnl3, Mboat1, Lpcat4, Mcc, Mcm10, Mcm2, Mcm3, Mcm4, Mcm5, Mcm6, Mcph1, Mcrip2, Mdc1, Mdn1, Me2,
Mecr, Med1, Med8, Melk, Metap1, Mettl1, Mettl16, Mfhas1, Mical2, Mideas, Mif, Mindy1, Minpp1, Mmgt1, Mms22l, MORC2, Mpdz, Mpi, Mprip, Mre11a, Mrgpre, Mrm3, Mrpl11, Mrpl12, Mrpl15,
Mrpl18, Mrpl21, Mrpl33, Mrpl47, Mrps10, Mrps15, Mrps18b, Mrps7, Mrto4, Msh6, Msln, Msmo1, Msn, Msx2, Mta1, Mta2, Mtbp, Mtdh, Mthfd1, Mthfd1l, Mthfd2, Mtmr10, Mtrex, Mtrr, Myadm,
Mybbp1a, Mybl2, Myo19, Myo1c, Myof, Naa15, Naa25, Naa40, Naa50, Nabp1, Nadk, Naf1, Nap1l1, Nars1, Nat10, Ncam1, Ncapg2, Ncbp1, Nckap1, Ncln, Ndrg1, Ndufaf4, Ndufs8, Nectin1, Nek6,
Nes, Nfatc3, Nfkb2, Ngf, Nherf1, Nhs, Niban2, Nifk, Nip7, Nkrf, Nmd3, Nme6, Nmt2, Noa1, Nob1, Noc2l, Noc3l, Noc4l, Nol10, Myc, Nol4, Nol6, Nol9, Nolc1, Nop14,
Nop16, Nop2, Nop56, Nop58, Nop9, Npm1, Npm3, Sf1, Nras, Nrg1, Nsd2, Nsun2, Nsun5, Nt5dc3, Ntn4, Nuak2, Nucleolin, Nudt5, Nup107, Nup133, Nup153, Nup155, Nup160, Nup188, Nup205,
Nup210, Nup214, Nup35, Nup43, Nup50, Nup54, Nup85, Nus1, Nxf1, Odc1, Ogfod1, Ola1, Orc1, Orc2, Orc6, Otub1, Otud1, Otud4, Oxr1, Oxsr1, P3h2, Pa2g4, Pabpc1, Pabpc4, Pak3,
Pals2, Papola, Pard6b, Park7, Parp1, Parva, Patl1, Pawr, Pcdh19, Pcgf5, Pclaf, Pcna, Pcnx1, Pdcd11, Pdcd6ip, Pdlim1, Pds5a, Pdss1, Pdss2, Pdxp, Pdzd8, Pes1, Pfas, Pfkl, Pfn1,
Pgam1, Pgam5, Pgbd5, Pgk1, Pgp, Pgs1, Phb1, Phb2, Phf5a, Phgdh, Phldb2, Piezo1, Piga, Pigk, Pik3cb, Pik3r5, Pim3, Pip5k1a, Pkm, Pkmyt1, Pkp2, Pkp4, Pla2g4a, Plaat3, Plac1,
Plcl1, Plcl2, Plcxd2, Plec, Plekho2, Plin2, Plk2, Plpp2, Pmpca, Pno1, Podnl1, Pola1, Pola2, Pold1, Pold2, Pole, Polq, Polr1a, Rpa2, Polr1b, Polr1f, Polr1g, Polr2e, Polr2h, Pop1, Ppa1,
Ppan, Ppat, Ppid, Ppif, Ppm1e, Ppm1g, Ppp1ca, Ppp1r14b, Ppp1r15b, Ppp1r8, Ppp4r3a, Pprc1, Prdx3, Prdx5, Prelid1, Prep, Prickle1, Prim1, Prkar2a, Prkci, Prkx, Prmt3, Prmt5, Prmt7, Prpf19,
Prpf3, Prpf31, Prpf4, Prpf8, Prps1, Prss23, Psat1, Psen1, Psmc3, Psmc4, Psmd1, Psmd11, Psmd2, Psmd3, Psmd5, Psmd7, Psme3, Psph, Ptbp1, Ptbp3, Pter, Ptges3, Ptgs2, Ptpn21, Ptpn22,
Ptprk, Ptprq, Pum3, Pus1, Pus7, Pusl1, Pwp1, Pwp2, Pwwp3b, Pxdc1, Pycr2, Rab11fip1, Rab30, Rab3ip, Racgap1, Rad23b, Rad51ap1, Ranbp1, Ranbp2, Ranbp3, Rangap1, Rap1gds1, Rapgef2, Rars1, Rasal2,
Rassf5, Rassf7, Rbm19, Rbm27, Rbm28, Rbm3, Rcc1, Rcc1l, Rcl1, Recql4, Rela, Rexo4, Rfc2, Rflnb, Rgs19, Rhoa, Rhob, Rhobtb3, Rhpn2, Rin1, Riox1, Riox2, Rmdn3, Rmp64, Rnaseh2b,
Rnd1, Rnf11, Rnf126, Rnf187, Rnps1, Rock2, Rpa1, Rpf2, Rpl12, Rpl4, Rpl6, Rpl7l1, Rpl8, Rpp30, Rps2, Rps6ka4, Rras2, Rrm1, Rrm2, Rrn3, Rrp12, Rrp1b, Rrp8, Rrp9, Rrs1,
Rsl1d1, Rsl24d1, Rtel1, Ruvbl1, Ruvbl2, S100a11, Sacs, Sars1, Sart3, Satb2, Scaf11, Scamp4, Scfd2, Scrib, Sdad1, Sdcbp2, Sdf2l1, Seh1l, Sema3c, Sema3e, Sema4f, Sema6b, Senp1, Sephs2, Septin11,
Serbp1, Serpinb2, Serpine1, Set, Sf3a2, Sf3b1, Sf3b2, Sf3b3, Sf3b4, Sgms1, Sh3bp4, Sh3bp5, Shank2, Shb, Shmt1, Shmt2, Siah2, Sipa1l1, Sipa1l3, Skap1, Skp2, Slc11a2, Rfc1, Slc19a1, Slc1a5, Slc25a25,
Slc25a48, Slc25a5, Slc29a2, Slc35a4, Slc35g1, Slc35h1, Slc38a1, Slc39a13, Slc3a2, Slc52a2, Slc7a1, Slc7a5, Lat2, Slc9a1, Slf2, Slk, Sltm, Slx4, Smarca4, Smarca5, Smc2, Smc6, Smg5, Smpdl3b, Smtn,
Smurf2, Snrpa1, Snrpb, Snx27, Snx5, Socs1, Socs6, Sparc, Spata2, Spire1, Spire2, Spns2, Spns3, Spon1, Src, Srf, Srfbp1, Srm, Srpk1, Srrt, Srsf1, Srsf2, Ssrp1, Stambpl1, Stard13,
Stc2, Steap1, Steap2, Stip1, Stk10, Stk39, Stk4, Stoml2, Strap, Stxbp5, Styk1, Suox, Supt16, Supv3l1, Surf2, Suv39h1, Syde1, Syk, Syncrip, Syne3, Syt8, Taf4b, Taf5l, Tars1, Tars2,
Tasor2, Tatdn2, Tbc1d2, Tbl3, Tbrg4, Tcea1, Tcerg1, Tcf19, Tcof1, Tcp1, Tdg, Tdp1, Tead4, Tent4b, Tent5b, Tex10, Tfdp1, Tfip11, Tfrc, Tgfa, Thada, Thbs1, Thop1, Tigit, Timcc,
Timeless, Timm50, Timm8a1, Tinagl1, Tiparp, Tjap1, Tjp2, Tma16, Tmcc3, Tmeff2, Tmem115, Tmem171, Tmem238, Tmem248, Tmem40, Tmem74, Tmem97, Tmpo, Tmt1b, Tnc, Tnfaip1, Tnfaip3, Tnk2, Tnpo1, Tnpo2,
Tnpo3, Tns3, Tomm40, Tomm70a, Topbp1, Tpbg, Tpi1, Tpm4, Tpr, Tpst2, Traf3, Traf7, Trib3, Trim16, Trim27, Trip13, Trmt6, Trmt61a, Trp53, Trub1, Tsc22d2, Tsfm, Tsku, Tspan15, Tspan9,
Tsr1, Ttc7, Ttll12, Ttll4, Tufm, Tut1, Txn2, Txnrd1, Tyms, Uba2, Ubash3b, Ube2j2, Ubiad1, Ubl4a, Ubr7, Uchl5, Uck2, Ugcg, Ugdh, Uhrf1, Umps, Ung, Uqcc1, Uqcrc1, Urb1,
Urb2, Usp1, Usp10, Usp12, Usp14, Usp15, Usp24, Usp36, Usp39, Usp48, Usp7, Usp9x, Utp14a, Utp18, Utp20, Utp25, Utp4, Vac14, Vapa, Vapb, Vars1, Vgll3, Vps37b, Blm, Vps54,
Vstm5, Wars1, Washc5, Wdhd1, Wdr1, Wdr12, Wdr18, Wdr3, Wdr4, Wdr43, Wdr46, Wdr5, Wdr55, Wdr74, Wdr75, Wdr76, Wdr77, Wnk1, Wnt5a, Wnt7a, Wrnip1, Wsb2, Wwc1, Wwc2, Xpnpep1,
Xpo1, Xpo4, Xpo5, Xpo6, Xpot, Rad51, Xrcc6, Yars1, Yars2, Ybx1, Ybx3, Ylpm1, Yrdc, Ythdc2, Ywhah, Yy1, Zbed4, Zbtb35, Zbtb37, Zbtb38, Zdhhc3, Zdhhc6, Zfp106, Zfp280c, Zfp335,
Zfp367, Zfp36l2, Zfp593, Zfp697, Zfp800, Zfpm2, Zmynd19, ZNF280B, Znhit6, Znrd2, Znrf2, Zpr1, Zw10, Zwint, Zyx, Zzz3
